6hr rifampicin
Rattus norvegicus, Enrichr library TG GATES 2020

Set type: genes differentially expressed in rat or human cells and tissues after a compound
Resource: https://toxico.nibiohn.go.jp/english/

Genes (91):
Acat2, Ackr4, Acot4, Akr1d1, Aqp8, Arsl, Atosa, Azin1, Ca2, Carhsp1, Ccnd1, Clec2d2l2, Cnot6l, Coq10b, Coro7, Cpt2, Crot, Crybg2, Cyp26a1, Cyp26b1, Dnaaf9, Dtx4, Fbxl17l1, Fmo3, Fnip2,
Foxn3, Gpam, Gsta3, Gtf2h4, Gucy1b2, Hacl1, Hamp, Hmgcs1, Hsd11b2, Id2, Id4, Il6st, Ildr2, Lap3, Lenep, Lin7a, LOC100909928, LOC100912031, LOC102550246, LOC102551991, LOC102554026, Mab21l3, Magix, Mal2, Mfsd2a,
Mrpl47, Msmo1, Mtap, Nacc2, Nampt, Nqo2, Nudt4, Osbpl11, Pcgf6, Pex11a, Pilra, Pld1, Plxna2, Pptc7, Prelid2, Prim1, Rab40b, Rhof, Rnf112, Rnf125, Rragd, RT1-CE1, Rt1-ec2, RT1-S3, RT1-T24-4,
Sec23b, Slc13a4, Slc19a2, Slc25a15, Smoc1, St3gal1, Stk24, Tbccd1, Tent5c, Timm9, Tmem144, Tmem176a, Tom1l2, Tsc22d1, Xiap, Zfp648
